Organism: Homo sapiens
Source: Enrichr library L1000 Kinase and GPCR Perturbations
Set type: genes differentially expressed after knockdown, knockout, mutation or overexpression of the named gene
Resource: https://clue.io/

Up-regulated or higher (300):
ABCB11, ACKR2, ACKR5, ACSBG2, ADAM18, ADAM23, ADAM30, ADCY10, ADGRF1, ADRA1A, ADRB1, AFF2, AFF4, AGAP2, AKAP3, AKAP4, AKAP5, ALDOAP2, AMELX, AMELY, AOC2, APAF1, ARL15, ARSD, ATG10,
ATXN3, ATXN7L1, AVPR1B, AZGP1P1, BAZ2B, BFSP1, BPY2, BRF1, BRS3, BTD, BTG4, C22orf31, C5AR2, C8A, CACNA1F, CAMK4, CAPN11, CBX2, CCDC87, CCR4, CD5L, CDC42EP2, CDH20, CDK2, CDKL2,
CDKN2D, CEBPZ, CEP97, CFTR, CHAF1A, CHRNA4, CHRND, CHRNE, CLCN1, CLP1, CNGB3, COL19A1, CORT, CPLX2, CPVL, CREBL2, CSTA, CUL2, CXCR4, CYLC1, CYLC2, DCAKD, DDR1-DT, DENND5B, DHODH,
DOC2B, DOCK5, DTNB, DUSP21, EDEM1, EFCAB6, EFR3B, ENOX2, ERCC4, EXOG, FAM120C, FAM224A, FBXW10B, FCN2, FEN1, FGF23, FGF6, FNDC11, FNTB, FOXD2, FSCN3, FSTL4, GABRB2, GAD2, GAPDH,
GATC, GIPR, GLP2R, GNL3L, GSN-AS1, GUCY2C, HCN2, HDLBP, HFE, HIPK3, HNF1A, HNRNPA1, HOXB8, HSD17B3, HTR1E, HTR6, HYDIN, IL21, IRGC, ITGB1, ITPK1, KANSL3, KCNAB3, KCNH1, KCNIP2,
KDM4D, KDM8, KIAA0894, KIAA1549L, KIF25, KIF5C, KIR3DX1, KIT, KLHL20, KRTAP1-3, LCMT2, LDHAL6B, LINC00472, LINC01558, LIPE, LMTK2, LOC100130331, LOC100131298, LOC100294145, LOC441601, LOC57399, LOC646934, LOC647070, LPAL2, LRRC36,
LRRC40, LUC7L2, LY6G6E, LYZL6, MAPK11, MAPK4, MASP2, MAU2, MBTPS1, MCF2, MDM2, MED18, MED9, MIA2, MKRN7P, MLYCD, MOGAT2, MTA2, MTMR10, MTMR8, MYL10, MYO1C, NEK9, NEUROD4, NEUROG3,
NLRP1, NOCT, NOL10, NPPA, NR1I2, NR6A1, NRIP2, NUP50, OPRD1, OR2H2, OR7E156P, OSBPL10, OTOF, PADI4, PBOV1, PBRM1, PC, PCSK6, PDE11A, PDE3A, PDE4C, PGF, PHAF1, PHC3, PHF24,
PIGV, PLA2G2E, PNPLA2, PPARA, PPIA, PPM1A, PPP1R2C, PRKACG, PRKN, PSMB2, PSMC1, PTPRS, PTTG3P, QPCTL, RB1, RBBP9, RBMXL2, RBMY2FP, RCVRN, RDH5, RFC1, RFWD3, RNF122, RNF32, RSPH6A,
RUNX2, SAFB, SBNO1, SCCPDH, SCN2B, SCN8A, SCRN1, SCRN3, SERPINA10, SGK2, SH3TC2, SHANK2, SHH, SLC15A1, SLC18A3, SLC19A3, SLC1A6, SLC25A16, SLC4A5, SNTB2, SNW1, SOAT2, SOCS1, SOX30, SPACA1,
SPAG11A, SPATA31C2, SPRYD7, SSX7, ST3GAL2, ST3GAL4, ST8SIA5, SUOX, SYT5, TAAR5, TAFAZZIN, TBC1D29P, TBX10, TCL6, TCP10L3, TDRD1, TECPR2, TEP1, TEX28, TM7SF3, TMC7, TNP2, TOPORS, TRAPPC14, TRIM46,
TRPC7, TSKS, TSSK2, TTLL5, TTTY2, TUBA8, TYRO3, UBC, UBE3A, UGT8, USP27X, USP29, VN1R1, VPS53, VSX1, WNT1, XRCC6, ZC3H7B, ZCCHC14, ZKSCAN5, ZNF197, ZNF280B, ZNF335, ZNF384, ZNF460

Down-regulated or lower (300):
ABHD8, ADAM8, ADAMTSL4, AGO1, AIF1, AIRE, ALDH1B1, ALG13, ANTXR1, ARFRP1, ARK2N, ASIC4, ATF6B, ATP9B, BBS7, BCKDK, BCL2, BICRA, BLTP3B, BRINP2, BUB1, C13ORF41, C14ORF56, C1orf159, C6orf47,
CA5B, CABP2, CACNA1S, CACNB1, CADM4, CALCOCO2, CASR, CCT8, CD226, CDC14A, CDC73, CDK5R1, CDKL5, CEACAM6, CENPO, CFAP410, CGGBP1, CHRNA10, CHST10, CIB2, CILK1, CIZ1, CLASP2, CMKLR1, CNTN5,
COLQ, CRYBA4, CRYBB1, CRYBB2P1, CRYGD, CYSLTR1, DCAF1, DCAF17, DCAF8, DDI2, DENND4B, DENND6B, DOP1A, DTX3, ECSIT, EMC1, EP300, EPM2A, EPN3, ERAL1, EXPH5, EXTL3, EYA3, FAM149B1, FAM76A,
FBXL8, FBXO22, FLJ20712, FMNL1, FSHB, FUT5, GABRR2, GALK1, GCDH, GEMIN2, GGA3, GHSR, GPATCH4, GPR135, GRIP2, GTF3C5, GUCA1B, H2AC4, H2BC13, H3-4, H3C3, HAB1, HDAC6, HGH1, HIVEP3,
HOXC5, IBTK, IGHA1, IKZF2, IKZF4, INE1, ING2, IREB2, KAT2A, KCNJ5, KCNK7, KDM4C, KDM6B, KIAA1661, KIF24, KLF12, KLF8, KLHL22, KLHL25, KLHL7, KRT83, KRT84, KRTAP5-9, LAT2, LDLR,
LETM1, LHB, LIM2, LIMK1, LINC01565, LOC100130741, LOC100134713, LOC100507424, LOC730227, LOC79015, LPAR4, LRRC1, MAPKAPK5-AS1, MARK2, MAST2, MATN1, MC1R, MINDY2, MIS18A, MLL4, MOS, MRE11, MRPL2, MRPL35, MRTFA,
MTMR3, MUC8, MYCNOS, N4BP2L2-IT2, NCOR2, NCR1, NEUROG1, NFKB2, NHLRC2, NME6, NOP14-AS1, NOS2, NPRL3, NR2F6, NRL, NT5DC3, OCLM, OR10C1, OR1F2P, OR2S2, OR7A10, P2RX3, PCDHGA3, PDLIM4, PDLIM7,
PELP1, PHF1, PHF14, PHLPP1, PIGL, PIGQ, PIK3C3, PIK3R2, PIK3R5, PKNOX2, PKP3, PLCB2, PLCB3, PLEKHM1, PLPPR2, PNPLA3, PODXL2, POLR1E, POLR2L, POU4F2, POU6F1, PPARD, PPFIA3, PPIP5K1, PPP1R13L,
PPRC1, PRCC, PRIM2, PRORP, PRR14, PRR14L, PRRG3, PSIP1, PTGER1, QTMAN, QTRT1, QTRT2, R3HDM1, RARA, RASSF9, RBL1, RENBP, RHEB, RHPN1-AS1, RIN3, RMND5B, RNASEH2B, RNASEL, RNF185, RNF208,
RNF40, ROBO3, RPAIN, RPS3A, RPS6, RREB1, RRP1, RTEL1, SAMD4B, SCGB2A1, SCNM1, SDK2, SEC22A, SETD2, SETDB1, SH3BP2, SIGLEC7, SKA1, SLC25A23, SLC34A1, SLC35A1, SLC35E2A, SLC5A2, SLIT1, SMARCD3,
SMYD5, SNAPC2, SP2, SPTBN4, SRF, SSTR1, STX4, STXBP6, SULT4A1, SZT2, TBKBP1, TBL3, TBX4, TBXA2R, TCF3, TCHH, TEDAR, TELO2, THBS3, THOC5, THOC7, THTPA, TIMELESS, TJAP1, TMEM151B,
TMEM177, TMPRSS5, TRAIP, UBAP2L, USP19, VARS1, VPS33A, XRCC1, ZNF174, ZNF3, ZNF32, ZNF324B, ZNF35, ZNF358, ZNF37BP, ZNF506, ZNF609, ZNF613, ZNF614, ZNF639, ZNF696, ZNF74, ZNF768, ZNF770, ZSCAN32

Set: FGFR4 knockdown 96h HA1E
